# CPC007 A375 24H-ncgc00183226-01-10.0

Organism: Homo sapiens
Source: Enrichr library LINCS L1000 Chem Pert
Set type: genes differentially expressed after treatment with a drug or compound
Resource: https://clue.io/

Up-regulated or higher (94):
AASS, ABR, ADAMTS7, AFF1, AKR1B1, APOC1, APOE, ARL4A, ASAP2, ASMT, ASRGL1, ATXN10, AVEN, BAX, BCL7C, BTF3P11, C1orf116, C2CD5, CA3, CCL25, CCND2, CD44, CD55, CDHR1, CEP104,
CEP76, CGA, CHMP4A, CHRNA9, COL8A2, COPZ2, CYLD, DAPK1, DCAF11, DDB2, DICER1, DYSF, EHD1, EI24, ELF5, EMC7, ERG, FAM163A, FAM174C, FLJ42627, GFAP, GHR, GJB3, GNL3L, GRID2,
H2BC4, HLTF, HSPA1L, HUNK, HUS1, IGHM, IL6ST, INKA2, ISYNA1, ITGA4, ITGB5, JPT2, LOC145678, MAIP1, NR1H2, ODR4, P4HA2, PHKB, PPARG, PPP1R14B, PTK2B, PTPRO, RAD50, RRAGA, SLC27A3,
SZRD1, TAF1A, TANC2, TGFB2, THAP11, TSKU, UBE2C, UBQLN2, XK, ZNF148, ZNF512B, ZNF862, ZNF93, ZNHIT1, ZPBP, ZRSR2, ZSCAN12, ZSCAN16, ZZEF1

Down-regulated or lower (59):
ABCD1, ACSF2, ACTB, ACTG1, ADCY2, ADM, ALDH3B1, AMD1, ANO10, APPBP2, ARID1A, C6orf62, CD58, CDC16, CDKL5, CES3, CHD4, CLINT1, CLN3, COL4A6, COL5A1, CRB1, CSNK2A1, DCAF7, DLD,
DUSP3, EBP, EGFR, EPB41L1, FAM153A, GAPDH, GATA4, GPATCH3, GTF2A2, GTF2IRD1, GTF3A, H2AC8, HES1, HFE, IFNA14, IL6ST, ITCH, KCNN2, KIF14, LSR, MYL9, NENF, NISCH, NPRL3, OPLAH,
PEBP1, POU4F3, PPP1R7, PRDM2, PRR5, RPL23AP7, RUVBL1, WASF3, ZC2HC1C
